# CPC006 PC3 6H-trichostatin a-10.0

Organism: Homo sapiens
Source: Enrichr library LINCS L1000 Chem Pert
Set type: genes differentially expressed after treatment with a drug or compound
Resource: https://clue.io/

Up-regulated or higher (199):
H4C3, KCND3, FUT1, HES1, CYP2E1, CD93, DNASE1L3, DCHS2, ZSCAN32, ASIP, DICER1, CTSZ, ACTL8, RFPL2, WASHC3, IL27RA, IGHM, DNMT3L, CYP2A6, AKAP13, CEP68, CDK13, ERBB3, PLS1, KIF18B,
CTNNA1, DHRS12, NPY, TCP11L1, CA12, ITPK1, COPS8, CIB2, ARHGAP28, BHMT2, PROS1, ACOX1, ATXN2L, ACKR4, ABR, KLHL35, KIR3DL1, CNOT3, STUM, PLXNA1, CCDC144A, H2AX, GPER1, TRD, OGFRL1,
GINS2, TGFB2, LAMA3, CCND1, CRISP1, ADCK2, CCNA1, DST, EPS8L1, ZNF512B, NEUROG3, TAF9B, PAGR1, CAPN10, AKR1C3, COPS7B, C1QB, CHMP4A, NUDCD3, CLEC4A, ZNF451, AIRIM, NRG1, ACAN, ARPP19,
ZNF816, SRPK3, CALD1, PTMA, HEG1, AP2B1, AURKB, AHCYL2, ADH5, KAZN, DNAH3, APOE, ZNF586, ISOC1, ZNF91, PGM1, ALDOA, ARID1A, MELK, MTERF3, BAX, BCL6, GYG2, RIPOR1, REX1BD,
HSPH1, JMJD7, HLA-C, IFNW1, NOTCH1, ALDH9A1, ABCC6, FNDC4, ACLY, GNAI3, FBXO24, AKAP8L, NR3C1, APMAP, TGM2, FZD4, MARF1, GTF2H3, ARL4D, KANSL1L, ACSBG1, ADIPOR1, AP1S2, HSP90B1, CCND2,
CLEC1B, ITSN1, KIF15, TAF7L, PTK2B, AP1S1, LRPAP1, CMAS, VCAM1, BNIP3, ERN1, SDHB, HIC2, BBIP1, ELK1, CACNA1D, GADD45A, CPNE6, EXOG, DKC1, GRM1, CD8B, ARMC1, IFI44L, CDKN2A,
DDX52, NRXN3, ARL4C, NPTN, GOLGA1, APAF1, TMEM97, DPT, EPOR, NAXD, CDC14B, CACNB2, ITIH3, RETREG2, AQP4, AGO1, CD4, FBXL12, APOOL, HTR5A, CAPN9, C2CD2L, GTF2E2, DRD1, ZNF443,
CMPK1, AKR1C2, ZNHIT2, PTPRF, AHCY, CHRDL1, DTX2, KCNJ13, CA4, UBE2C, CREG1, RRAGA, GRK6, CDS2, CAPRIN1, DHX38, FOXC2, C1QA, CALCRL, APBB2, DMTN, IL16, COL1A1, CA5BP1

Down-regulated or lower (131):
CLASRP, NIPSNAP1, NOC2L, CACNA1C, GABRP, ALMS1, RPAP1, H3C8, NUP133, DHX29, TMEM267, GNAT1, NTRK2, GAPDH, ASMT, GRB10, HLA-DMA, RUVBL1, COMT, DMAC2L, HMG20B, AASDHPPT, KHDC4, BPHL, PCLAF,
STAT5B, CDK5RAP3, DNAJC4, ELAVL1, RFX5, EXOSC4, ASGR1, EED, CYLD, CHMP1B, CALML5, ADCY1, FOXG1, ALX3, AMACR, PRR15L, GNAS, ARHGAP25, CASP3, UBE2L6, MAPKAPK2, FHL2, FHL1, BMP7, L1CAM,
FAT1, ACVR1, CENPM, C10orf88, C1orf56, RNH1, GORASP2, ARHGAP32, SH3BP5, ARL3, METRN, DKK3, COL5A1, COMMD4, CAMSAP2, ERAP1, CYP2A7P1, C2CD2, B9D2, FGFR2, HSF1, GINS1, CASP10, ESR2, CHD3,
JPT2, PHKB, HROB, PCM1, ADSL, CLDN7, GNPDA1, DDX3X, EHBP1, ARHGAP44, B3GALT1, FGA, ABHD17A, TMCO1, JMJD6, RPN1, ARL2BP, DEGS1, B4GALT7, RECK, DMP1, CDH18, DCAF6, CNPY2, NUSAP1,
TFDP1, BHLHE40, HFE, PREPL, AURKA, GRAMD1B, GNAT3, TCERG1, IFNA2, FXYD7, NRAS, H2AC8, CISD1, VAV3, HRH3, NUS1P3, CHRNA5, OXCT1, BMP5, AHSP, ILK, CGGBP1, BMP4, FAM149B1, LYRM1,
BCAT2, CROCC, LINC01565, ACTR2, TSPAN4, DAXX
